# Tusc2 KD mouse GSE36153 sample 2535

Organism: Mus musculus
Source: Enrichr library Gene Perturbations from GEO
Set type: genes differentially expressed after knockdown, knockout, mutation or overexpression of the named gene
Resource: http://www.ncbi.nlm.nih.gov/geo/

Up-regulated or higher (308):
Vps52, Cacng5, KIAA1715, Map3k9, Ranbp6, Taf9b, Tspan17, Rtn2, Urod, Mxd1, Ccdc25, Camk1g, Pi4ka, Klf13, Ythdf1, Fam76a, Ca4, Ssh1, Cd81, Zfp148, Mfsd6, Cap2, Lrrc58, Zfand1, Atad1,
Bloc1s3, Mmp24, Fgf5, C2ORF47, Arl6, Zbtb34, Podn, Hnrnpab, Rit1, Stk16, Dhcr24, Casp4, Ap3m1, Bmp10, Pcyt1a, Rap2b, Smarcd1, Vpreb1a, Dgkh, Fbxo46, Cacna2d2, Gnptab, C6ORF165, Tgfb1i1, Lsm14b,
Lpcat1, Wdr7, Trak1, Nras, Rab11b, Kcnf1, Rgs2, Fgf15, Capn1, Iqsec3, Zdhhc7, Camk2n1, Zbtb37, Qpct, Gucy1a2, Ssr2, Ppp2r5a, Inpp4a, Kcnc2, Scarb2, Tnfaip8l3, Lrrc10, C19ORF53, Jpt2, Prpsap1,
Enoph1, Dusp4, Parl, Siral2, Pam, Ptgs2, Slc7a8, Tmem107, Nsg1, Hycc2, Pik3cd, Ncoa3, Tmem89, Lmbrd1, Maf1, Txnip, Rsu1, Raver2, Epb41l3, Txndc12, Or5b12, Kdg4, Cpd, Sap30l, Trp53inp2,
Tmem38a, Bace2, Rem2, Ctps2, Kctd21, Fam81a, Scn2b, Hipk3, Pacrg, Qpctl, H2ac25, Thbs2, Gins4, Mchr1, Ubc, C9orf72, Asxl3, Cxcr6, Chmp2b, Pofut2, Acaa1a, Hsd17b11, Atf3, Hspe1, MAGEA11,
Plxnc1, Taf6, Jun, Dhx40, Ubap1, Idi1, Rchy1, OR4C6, Dtna, Chrm2, Mapk1, Or1j1, Cd274, Mospd2, Or4k1, Atp6v1f, Crtc1, Cdkn1a, Rab1b, Ralb, Fam131a, Or6k2, Larp7, Ccng2, Th,
Gabrr2, Or52k2, Otud4, Vps26b, Fbxo36, Rhobtb1, Tmem132e, Ap2m1, Bex1, Dusp6, Stam, Hspa13, Zik1, Fam131b, Sh3kbp1, Cox19, Snrk, Sstr4, Nacc1, Enah, Acbd7, Efhd2, Mpp2, Tceal6, Slc4a10,
Glul, C11ORF70, Epha4, Tceal8, Zbtb16, C16ORF13, B9d1, Sord, Golt1b, Lix1l, Tppp3, Peg3, Rnf112, Sema4a, C1ORF105, Fxyd7, Pnpla2, Pxmp4, Hif1an, Rfk, OR8U1, Nkapl, Spred3, Acaa2, Prpf40a,
Slc35a4, Rcan1, Whr1, Or5d18, Rab8a, Arrdc4, Glt1d1, Cdc42se1, Pde7b, H1f2, Bcat2, Ccdc6, Capn5, Slc25a39, Far2, St6gal1, Neurod4, Sec22c, Acaca, Srr, Grk1, Eloc, Heg1, Gpr151, Tceal5,
Nucb1, Rgs13, Fah, Fndc3b, Rab36, Flna, Slc20a2, Dusp1, Csnk1g2, Vat1, Rab3d, Abcg4, C2ORF42, Gng7, Or4k2, Rb1, Zmat3, Chst10, Sprn, H2bc1, Tmem116, Ilk, Sfxn3, Slc35a3, Arc,
Slc9a9, Wars2, Prkaa2, Rnf5, Hspb3, Nup50, Prkar2a, Arl6ip4, Faf1, Golm1, Mcrs1, Apobec2, Klhl20, Clic4, Pcdh11x, Ptpn5, Cxxc5, Nipsnap2, Mcf2l, KIAA0930, Oaz1, Ncstn, Cmtm4, Or2y1, Slc27a4,
Slc45a1, Glg1, Galr1, Cln8, Lypla2, Cox10, Ciapin1, Dcc, Gabbr2, Tnc, Ptpn4, Coq4, Syt17, Ppp1r3d, Tmc7, Cartpt, Ppp1r7, Npas4, C3ORF14, Fnip2, Tsc22d2, Stx1a, Mmp17, Ube3c, Stat5b,
Dnajc27, Rhou, Mapkapk3, Tent5a, Aff4, Rab6b, Arhgdia, Cnih4

Down-regulated or lower (292):
Bicd1, Or2b2, Sinhcaf, Relt, Ankrd44, Mcf2, Sfrp2, Met, Tgfbr1, Galntl6, Pcm1, Npas3, Rdh10, Tc2n, Sgsh, Synm, Rexo1, Mad2l2, Arhgap29, Dpy19l4, Mtx3, Mbtd1, Kndc1, Ndufc1, Rrm2,
Igfbp3, Fuca2, Doc2b, Txndc5, Vav3, Cntnap3, Cybrd1, Wee1, Adamts6, Chchd5, Rxfp3, Agps, Gpc4, Pdzrn4, Pdk2, Tcp11l1, Aldh1a3, Or11g2, Crygb, Tubd1, Eme2, Poli, Col25a1, Lrig1, Dcbld1,
Or10g7, Eid3, Net1, Gria1, Ca10, Igfbp5, Sat2, Otud6a, Lipa, Spon1, KIAA0754, Has3, Grpr, Mgrn1, Rwdd4a, Usp47, Cryz, Tmem132c, Spp1, Sec22b, OR56B4, Fzd9, Pigb, AKR1C3, Psat1,
Dnajc28, Ube2q2, Coro2a, Lrrcc1, Pitrm1, Kcnj16, Prmt6, Smtnl2, Nova1, Morf4l1, Vegfd, B2m, Sulf2, Lypd6, Pdzd8, Igfbp4, Tax1bp3, Kcnh5, Tap1, Prr11, Edaradd, Enpp2, Syde2, C12ORF60, B3gat2,
St6galnac5, Gpr21, St3gal6, Cemip2, Pls1, Gp1bb, H2bc11, Wnk1, Tas2r146-ps1, Pnrc2, Chrna7, Samd10, Riox2, Adsl, Abca9, Synpr, Tmem185b, UGT1A4, Or6y1, Ocm, Minar1, Cntnap4, Hap1, Npl, Lnpep,
Tcerg1l, Coro6, Hhip, Tmem132d, Ostm1, Plag1, Ocln, Kcnb2, Xrcc3, Tmem175, Msgn1, Pgm1, ZNF558, Ddi2, Slc2a1, Prdm4, Pcdhga5, Fzd4, Ccbe1, Tlcd4, Wfs1, Grb10, Rbms3, Rif1, Smc2,
Acot1, Gfra2, Phf2, Zbtb1, Bpnt2, Akap5, Rnf182, Trhr, Nfe2l3, Rassf3, Frmd4b, Isoc1, Myl6b, Samd12, Trp53inp1, Napepld, Scrg1, Mki67, C8ORF46, Gbp6, Dnajc12, Gng12, Lancl3, C16ORF52, Iqgap2,
Haghl, HBE1, ZNF791, Cpne5, Gdf11, Serinc5, Dpysl4, Lama1, Map3k5, Ryr3, Atm, Nf2, Glt8d2, Tnks2, Cbfb, Ca8, Ogfrl1, Rcl1, Dnai4, Allc, Svop, Aqp11, Usp29, Fktn, Syt10,
Tspan33, Cth, Klhl5, Lbh, Nek7, Fhdc1, Brwd3, Pign, Brip1, Rad9b, Layn, Cyp11a1, TAS2R10, Pcsk6, Nkd1, Fstl5, Aldh1l2, Scnn1b, Epb41l4b, Inha, Prex2, Cnr1, Ch25h, Gatm, Ubxn2b,
Mafb, Dlg1, Ugcg, Aldh5a1, Tbc1d4, Etv1, Kyat3, Slc39a10, Sertad4, Phkb, Pdk1, Sfrp1, Tmem123, Usp3, Abca5, Sla, Dmp1, Isca1, Nde1, Farp2, Pcdh19, Dhx33, Fndc5, Akirin1, Or8b4,
Gamt, Cnot3, Slc4a7, Nkd2, Frrs1, Rab3c, Cklf, Adcyap1r1, Ccna2, Elmod2, Dna2, Lrat, Adamts3, Slc9a4, Dusp12, Frzb, Map2k6, Otof, Sytl5, N4bp2, Nudcd1, Tmem44, Marchf4, Pde1a, Rcn1,
Gabrg3, Chrna5, Itga6, Ttc9, Gpr174, Triap1, Rragd, Dsc3, Or5m9, Or4k5, Mboat1, Pygo1, C8ORF4, Lats2, Sdc2, Bfar, Gabrg1

Study: GSE36153
